Organism: Homo sapiens
Source: Enrichr library LINCS L1000 Chem Pert
Set type: genes differentially expressed after treatment with a drug or compound
Resource: https://clue.io/

Up-regulated or higher (70):
SMARCC1, SULT1A1, TPD52, DDX17, COL3A1, SREBF1, TPSB2, GPX2, SMPDL3A, CCL5, LUM, S100P, CEMIP2, NR3C1, ATP2A3, ATP9A, DUSP4, CCL19, COCH, TESC, CCN2, RPS6KA5, FGG, STK26, PELI2,
MECOM, PLCB4, TPSAB1, PTCH1, SFTPC, XYLT1, GAS1, CEACAM5, MAGEA3, MLPH, SGK1, VPS37B, PLA1A, CEACAM6, CFTR, ETV1, CDH11, ADGRG6, ROBO1, ID2, AGR2, TCN1, SFTPB, KYNU, MEIS1,
VNN1, SFTPA2, LAMP5, POU2AF1, DYNLT3, LGALS4, TLE4, NBPF10, TSPAN8, ISL1, OLFM4, TXNIP, FXYD3, HNMT, PSD3, C7, TMEM45A, TRIM2, LEF1, IGHD

Down-regulated or lower (53):
- CD36 (CD36 molecule (CD36 blood group))
- IFRD1 (interferon related developmental regulator 1)
- CHI3L1 (chitinase 3 like 1)
- VEGFA (vascular endothelial growth factor A)
- PFN2 (profilin 2)
- COTL1 (coactosin like F-actin binding protein 1)
- BPHL (biphenyl hydrolase like)
- EGFR (epidermal growth factor receptor)
- MICAL2 (microtubule associated monooxygenase, calponin and LIM domain containing 2)
- CXCL3 (C-X-C motif chemokine ligand 3)
- SAMSN1 (SAM domain, SH3 domain and nuclear localization signals 1)
- CCT6A (chaperonin containing TCP1 subunit 6A)
- CRYAB (crystallin alpha B)
- EREG (epiregulin)
- CCNB2 (cyclin B2)
- MMP10 (matrix metallopeptidase 10)
- SAP18 (Sin3A associated protein 18)
- TUBB2A (tubulin beta 2A class IIa)
- MRPL57 (mitochondrial ribosomal protein L57)
- POLR2I (RNA polymerase II subunit I)
- CXCL8 (C-X-C motif chemokine ligand 8)
- MMP3 (matrix metallopeptidase 3)
- EMX2 (empty spiracles homeobox 2)
- CCDC86 (coiled-coil domain containing 86)
- STMN1 (stathmin 1)
- CXCL1 (C-X-C motif chemokine ligand 1)
- GJA1 (gap junction protein alpha 1)
- SEC61G (SEC61 translocon subunit gamma)
- PTX3 (pentraxin 3)
- JMJD6 (jumonji domain containing 6, arginine demethylase and lysine hydroxylase)
- ZMYM2 (zinc finger MYM-type containing 2)
- ALOX5 (arachidonate 5-lipoxygenase)
- C6orf62 (chromosome 6 open reading frame 62)
- BTG3 (BTG anti-proliferation factor 3)
- CGRRF1 (cell growth regulator with ring finger domain 1)
- FOSL1 (FOS like 1, AP-1 transcription factor subunit)
- ME2 (malic enzyme 2)
- CDC42 (cell division cycle 42)
- HDGFL3 (HDGF like 3)
- HILPDA (hypoxia inducible lipid droplet associated)
- MELK (maternal embryonic leucine zipper kinase)
- FABP5 (fatty acid binding protein 5)
- MAPKAPK3 (MAPK activated protein kinase 3)
- NETO2 (neuropilin and tolloid like 2)
- LOC100505650
- FTH1 (ferritin heavy chain 1)
- JUN (Jun proto-oncogene, AP-1 transcription factor subunit)
- SMURF2 (SMAD specific E3 ubiquitin protein ligase 2)
- CCNE2 (cyclin E2)
- SLC2A5 (solute carrier family 2 member 5)
- TFRC (transferrin receptor)
- GPX1 (glutathione peroxidase 1)
- APOBEC3B (apolipoprotein B mRNA editing enzyme catalytic subunit 3B)

Gene list: LJP008 PC3 24H-dasatinib-0.12
